EGR3 (DataSet_01_34)
Homo sapiens, KnockTF

Method: differential expression after knockdown or knockout of a transcription factor or cofactor; direction is not given

Most changed genes, in the source's order (500):
LUM, MT1M, STC1, HORMAD1, DHRS9, GJA5, SELE, PAK6-AS1, CYTL1, CXCL1, TSLP, TMEM87B, SLC27A6, PCDHA2, GPR87, CIDEA, EGR3, SLC39A12, TNFSF18, PLAC1, ASB15, CCL20, CAPZA3, KCNAB1, RPS11,
FAM178B, TUBB2B, GPC5, PNMA8A, CACNA2D1, SLC46A3, LOC285627, HBQ1, TMEM64, ZG16, INHBB, CXCL6, AQP11, GPR171, TMEM158, EPHA7, LILRB5, OLFM3, MT1E, H1-8, TMEM270, LOC284788, LOC284578, HSD3B2, MMP3,
NOX3, RGS17, MGC16025, IP6K3, MAP1LC3B2, SV2A, KRT7, KCND1, CXADR, H1-3, WNT8B, TMPRSS11E, PLAU, KIR2DS4, SYT14, NEK7, KRT15, DLX5, CCNA1, AADACL2, PXDNL, IL5, P2RY14, COX8C, GC,
KIAA0319, CGA, CRIP1, DPEP2, RCSD1, TMEM151A, KRT12, CD69, SPINT3, IL33, NLRP14, KCNH8, TLCD4, ADA, BFSP2, CA2, IL18R1, SERPINF1, ITIH1, P2RY12, CRYGA, TOP1MT, OTOR, SOX8, KCNG2,
MGAT4A, LOC340357, H1-1, CLVS1, KRT6A, ST6GALNAC1, SLC5A11, GSC2, LMCD1, SCNN1D, FAM9C, ANGPT2, SYNGR3, WFDC1, NEGR1, RDH16, EFNA3, GRHL3, IQCF3, STAR, ITGA10, MSLN, CXCL3, MT1F, GABRA3,
CLEC5A, C7orf57, UCN2, DUSP21, GLOD5, SPOPL, H1-5, RP1, OR5P3, FAM9A, PLA2G4F, TECRL, SETBP1, SAMD12, TFEC, TRPC6, MIGA1, TMEM31, FHOD3, CALHM4, SYCE2, DEFB1, MMP10, GBX2, CDKN2B-AS1,
MGC45800, CLEC2L, CST5, PEG10, CEBPD, ITPR1, POPDC2, REM2, ABHD13, GPR19, RGS9BP, REN, EPHX3, MS4A12, FETUB, CGREF1, DIRAS2, SGCG, TMEM50B, FMO3, PPFIBP2, LPO, IGFL2, TXLNB, GPR143,
RBM24, SAMSN1, GPRC6A, HAO1, LRRC4B, COL15A1, PRSS50, CNGA3, ANKRD46, TTPA, GLTPD2, DPEP1, COL5A3, KLRC4, LCN1, UHMK1, VIPR1, GPR61, SYP, SPAG17, SLC8A2, GABRB1, IL22RA2, FNDC11, TMEM61,
SFTA1P, KRTAP4-1, CHRNA1, LOC400891, INSL5, CD38, ITGA7, LCN12, GJB6, ELOVL3, KCTD3, ASCL2, SIT1, OLFM4, TEKT3, NTRK1, MYOZ2, CYP2F1, P2RY13, CR1L, LRRC31, DDI1, CRYAA, FIGLA, ZPBP2,
MAPK6, CPA3, B3GAT1, ZNF853, SULT4A1, THSD7B, SHROOM3, IYD, PLA2G3, SNAPC1, TAS2R40, VPREB3, ATP10B, CHIA, CYP7B1, ARL13B, FGF8, NEFH, IRX3, ETV1, RRM2B, CLU, SEMA3B, PGLYRP1, AACSP1,
NCR1, CD14, KRT71, ARID3B, ACOT6, HOMER1, GNG13, P4HA3, ACOT4, CDH16, TCN2, LSM3, KYNU, EPS8L2, GASK1A, STYK1, LOC440704, COL6A3, XIRP1, TCL1B, CSN3, TSSK4, LALBA, LINC02860, DIO3,
LRRC8B, DNAI3, CYFIP2, KIF2B, PRRG2, IL27, RNASE2CP, TRIM54, KRTAP2-1, SLC6A18, ETV4, HHIPL1, BASP1-AS1, HOXD11, LGI1, LOC200772, COL1A2, TP53INP1, POU4F2, CYS1, HTR3C, FBXL9P, HNF4G, MYCN, SAG,
GATAD2A, CXCL5, ACLY, DCHS2, LSM14A, ARHGAP45, PCDHAC1, TTYH1, CEMIP2, LHFPL5, GLT8D2, CTDSPL2, LRTM2, MYH16, XAGE3, ADAMTS5, LACRT, PRR18, TREM2, MEIG1, ZSCAN12P1, IL18RAP, TMC1, PTPRZ1, GRID2,
MAP2, CD8A, GUCY1A2, RGS13, LINC02870, MGC27382, CDK5R2, PDE2A, TMEM65, FAM47E, MAP3K5, ZNF549, SRD5A2, S100A5, H2BC1, TAS2R1, ZNF367, SCGB3A1, CXCR4, CALML6, FXYD6, GCH1, CCL21, C19orf18, FERD3L,
DDAH1, UCP2, EFS, WWC2, GOLGA6L6, ART4, ACER1, LRP2BP, TSGA10IP, STBD1, MAMDC2, ZNF165, COL3A1, HPD, LINC02878, TREH, TTC16, SNRNP27, HAS1, KIT, TCAP, GUCY2D, FBXO15, KCNE2, ANO3,
PIRT, C1QTNF4, KLF4, CA5B, DNAJB7, TACSTD2, AFMID, RNF14, S100A4, FOXD1, PTPRT, IGSF5, ICAM1, PRSS54, GFI1B, RASSF3, HES4, PCSK5, POM121L10P, TLR4, C6orf15, PPM1J, C11orf16, PGBDF, DDX4,
FAM184B, DRD1, SNORD114-3, ZMAT3, IRAG1, SYNGR2, NUDT15, LRRC17, ENDOU, KRTAP4-7, BTBD16, PPP1R3A, RNF32, BTF3P11, CXCL13, PACSIN3, RASGRP3, BTNL8, SIX2, CLIC4, PYY, REPS2, MYOT, CSMD1, S100A1,
FGF21, TMEM130, RHBDL1, LIMCH1, TH, RHPN2, DNASE1L2, SLC30A7, DAPK3, CFAP276, TTLL2, CCDC190, ARHGAP42, DCN, IL33R, PRIMA1, ZP1, MYL2, AQP9, SLC35F4, KCNQ1, CARD16, PMFBP1, CPO, MLC1,
TRAF1, RIPOR3, LMNB2, GPR88, FAM241A, F3, EGLN2, CUBN, ATAD3C, ZNF296, MYOG, SPTA1, STX1B, TOR2A, DYDC2, MUC5B, KRTCAP3, SAXO5, VLDLR, DENND2D, ZBED2, CSF3R, SLC35F3, HOXA2, CLDN14,
ITGAM, DEGS2, ATXN3L, CYSLTR2, SMAD5, TGFBI, FLJ13224, VPS25, LOH12CR2, ISL2, GALR3, NOP53, TOX, PLEKHB2, ITGB7, SPNS3, CST7, GLYAT, GNAT1, DPY19L1P1, FSCB, TSPAN31, YJEFN3, RAMP3, TMEM196
